Gene set: Htra2 KO mouse GSE13033 sample 2361
Species: Mus musculus
Database: Enrichr library Gene Perturbations from GEO
Study: GSE13033
Set type: genes differentially expressed after knockdown, knockout, mutation or overexpression of the named gene
Resource: http://www.ncbi.nlm.nih.gov/geo/

Up-regulated or higher (304):
0610040B10Rik, 1700072H12Rik, 1810010H24Rik, 2010320M18Rik, 2310030G06Rik, 2410006H16Rik, 2410022M11Rik, 2610005L07Rik, 2810049E08Rik, 4930570G19Rik, 5730433K22Rik, 6820431F20Rik, 9330171B17Rik, 9330179D12Rik, 9430098F02Rik, A2m, Abca1, Abcc4, Agt, AI449212, AI451250, AI844685, Aimp1, Ak8, Aktip,
Alox12b, Aloxe3, Amn, Amy1, Angpt1, Angptl6, Anxa1, Aox3, Aox4, Apoc1, Apod, Apol8, Apold1, Asb11, Asb5, Asns, Ass1, Atf3, Atf5, Atraid, AU041480, Avil, AW050198, AW495222, Bbc3,
C030014I23Rik, C1ql2, C4b, C920006O11Rik, Ca6, Calca, Cars1, Casp1, Cbln4, Cbx4, Ccdc136, Ccl12, Ccl17, Ccl19, Ccl21a, Ccl3, Ccn1, Cd74, Cd83, Cdk10, Cdk5rap3, Cebpb, Cfap96, Chac1, Ciart,
Cirbp, Clmb, Cln6, Col6a2, Cox6a2, Cpa2, Cpeb1os1, Crabp2, Ctsk, Ctxn3, Cxcl10, Cyb5r1, Cyb5r2, Cyba, Cyp26b1, Cyp2d22, Dbp, Ddit3, Ddx3y, Dennd10, Dleu7, Dsc3, Dusp23, Dync2i2, Edn1,
Eif2s3y, Eif3c, Eif4ebp1, Eml2, Eno3, Etnppl, Fam221a, Fam50a, Fev, Ffar2, Fgf21, Fgfbp1, Fibin, Flywch2, Fmod, Foxc2, Fxyd5, Garin5a, Gars1, Gas5, Gbp10, Gbp2, Gbp6, Gfap, Git1,
Gjb6, Gm15706, Gm19439, Gm2897, Gm3373, Gm38403, Gm4983, Gm4988, Gpr6, Gstm2, Gstt2, Gtpbp6, H2-Q2, Haus1, Herpud1, Hscb, Icam4, Ifi27l2a, Ifi44, Ifih1, Ifit1, Ifit2, Ifit3, Ifitm3, Igfbp3,
Igtp, Iigp1, Irf7, Irf9, Irgm1, Isg15, Isoc1, Itih3, Kcnk2, Kctd15, Klf15, Klhl40, Krt77, Lgals3bp, LOC100505173, LOC106740, Lrrc40, Lrrcc1, Mab21l1, Macrod1, Mars1, Mcm7, Mcm8, Mei4, Mgp,
Mir100hg, Mpzl2, Mreg, Mrpl2, Mrps18b, Msra, Mthfd2, Mthfsl, Mttp, Naglu, Nars1, Neat1, Neurl1b, Nfkbil1, Nhlrc3, Niban1, Nkx3-1, Nr1d1, Nrip2, Oas1c, Oasl2, Ofd1, Ogn, Omd, Ovgp1,
Paqr3, Parp12, Parp9, Pck2, Pcolce2, Pcsk4, Perp, Pgm1, Phf10, Phyhd1, Pik3ip1, Pla2g4e, Plch1, Plvap, Plxdc1, Pnkp, Pnpla7, Postn, Ppp1r15a, Prg4, Prim1, Prss12, Prxl2b, Psph, Lars1,
Pycr1, Rapgefl1, Rbm43, Rbmx2, Rdh9, Rec8, Retsat, Rgs13, Rhbdd1, Rnaseh2b, Zfp36, Rps18-ps6, Rps27, Rsad2, Rtp4, Sars1, Sbsn, Serping1, Sesn2, Spp1, Shmt2, Slc1a4, Slc1a6, Slc22a3, Slc22a4,
Slc25a28, Slc3a2, Slc47a1, Slc6a20a, Slc7a3, Slc7a5, Snhg1, Snhg12, Snhg16, Snhg8, Sord, Spaca6, Sparc, Spint2, Stat1, Stbd1, Stc2, Sult1a1, Surf1, Tac2, Taf7l, Tceanc, Tfr2, Tmcc2, Tmem192,
Tmem269, Tnnt2, Top1mt, Trem3, Trib3, Trim30a, Trim43a, Trim66, Tshz2, Tspan4, Tspyl2, Txnip, Tyw5, Ufd1, Ugt1a10, Usp18, Usp2, Vma22, Vwc2l, Vwf, Xlr3b, Rad51, Xylb, Yars1, Zcchc12,
Zdhhc4, Zfas1, Zfp408, Zfp810

Down-regulated or lower (294):
1110002E22Rik, 2810002D19Rik, 2900011G08Rik, 3110080E11Rik, 4930429B21Rik, 8030445P17Rik, 9130024F11Rik, 9330109K16Rik, A230058F20Rik, A630072M18Rik, Abcb9, Abhd3, Abhd6, Abi3bp, Acsbg1, Acvr1c, Adam19, Adcyap1, Afap1l2, Agfg1, AI314604, AI464131, Ak7, Alas2, Aldh1a1,
Aldh1a7, Ampd3, Ano3, Apc, Apln, Aqp4, Arhgap33, Armh4, Arpp19, Atp2b2, AW047730, Baz1a, Bdnf, Brinp3, Btbd8, C030011L09Rik, C330006P03Rik, Ca8, Caap1, Calml4, Camkk2, Capn3, Catsperz, Cckbr, Ccnd1,
Cd24a, Cdr2, Cfap161, Cfap52, Chordc1, Chrdl1, Chst9, Clic6, Coch, Col11a1, Crh, Cspp1, Ctxnd1, Cx3cr1, Cyb5r4, Cyp51, D930002L09Rik, Ddit4l, Dgki, Dhcr7, Dio2, Dlgap2, Dlx1as, Dlx6os1, Dmkn,
Dnajb5, Dpy19l1, Drc12, Dubr, Dusp1, Dusp6, Dynlrb2, Dysf, E430010N07Rik, Echdc1, Egfl6, Egr1, Egr2, Egr3, Egr4, Ehbp1l1, Emp2, Emx2, Epha6, Etv5, Exph5, Fabp7, Fam163a, Fcrl2, Fli1,
Fos, Frzb, Fxyd7, G730007D18Rik, Gamt, Gigyf2, Gjb1, Gm10421, Gm12371, Gm21953, Gm5859, Gpc2, Gpr153, Gpr17, Gpr34, Grm3, H2ac23, H2ac25, H2bc22, H2bc4, H3c14, H3c15, H3c2, H4c1, Hapln1,
Hapln2, Hapln4, Hba-a2, Hbb-b1, Hbegf, Hecw2, Hes5, Higd1c, Hmgcr, Hmgcs1, Homer1, Hs3st2, Hspa1b, Hspb3, Hsph1, Htra2, Idh1, Idi1, Ier5, Igfbp6, Inf2, Inka2, Insig1, Ints8, Itgam,
Junb, Kcne5, Kcng4, Kcnh5, Kcnv1, Kctd16, Kctd4, Klf10, Klk8, Large1, Lct, Ldha, Liat1, Lrp4, Lrrk2, Lrrtm3, Luzp2, Mas1, Mest, Mettl16, Mfap3l, Mkks, Mndal, Mns1, Msmo1,
Mvd, Myadm, Myh7, Nat8f5, Ndp, Nectin3, Nefh, Nefm, Neu2, Neurod6, Ninl, Nlk, Arc, Npas4, Nptx2, Nptxr, Npy2r, Nr4a1, Nrarp, Ntmt2, Nuf2, Nwd2, Olfm4, Olig2, Mia,
Otud1, P2ry12, P2ry13, P4ha1, Paqr9, Pcdh20, Pcp4, Pcsk1, Pde5a, Pde7b, Pdp1, Pdzph1, Phtf1, Pkib, Plcxd3, Plxnb3, Pnma1, Popdc3, Ppip5k2, Ppp1r3c, Ppp1r3g, Prdm16os, Prss23, Ptgs2, Pth2r,
Pvalb, Pxdn, Qrfpr, Rarb, Rasd1, Rasgef1c, Rgcc, Rgs4, Rian, Rims1, Rlbp1, Rngtt, Rnpep, Rorb, Rspo1, Rsrp1, S100b, Sacs, Sc5d, Scd1, Scn4b, Sema4a, Slc16a7, Slc18a2, Slc7a4,
Slco1c1, Slitrk4, Spink10, Sqle, Srebf2, St18, St6gal2, Stard4, Stard8, Stat4, Strip2, Syndig1, Tafa1, Tbr1, Tesc, Tfrc, Tmem119, Tmem212, Tmem278, Tnnc1, Trak2, Trf, Trhde, Trim9, Trpc5,
Tsga10, Ttpa, Ttr, Tuba3b, Tuba8, Tubb2a-ps2, Tubb2b, Tubb3, Tubb4a, Ugt8a, Vgll3, Wfdc18, Wnt2, Zbtb1, Zfp804a, Zfp882, Zfp935, Zfyve16, Zmym1
